Organism: Homo sapiens
Source: Enrichr library LINCS L1000 Chem Pert
Set type: genes differentially expressed after treatment with a drug or compound
Resource: https://clue.io/

Up-regulated or higher (52):
- C1QB (complement C1q B chain)
- MS4A6A (membrane spanning 4-domains A6A)
- PTGIS (prostaglandin I2 synthase)
- CCPG1 (cell cycle progression 1)
- TRIB3 (tribbles pseudokinase 3)
- CA1 (carbonic anhydrase 1)
- ESR1 (estrogen receptor 1)
- PLAC8 (placenta associated 8)
- CTSH (cathepsin H)
- IFITM3 (interferon induced transmembrane protein 3)
- UBE2E1 (ubiquitin conjugating enzyme E2 E1)
- IFITM1 (interferon induced transmembrane protein 1)
- CASP10 (caspase 10)
- MNDA (myeloid cell nuclear differentiation antigen)
- AIF1 (allograft inflammatory factor 1)
- SMPDL3A (sphingomyelin phosphodiesterase acid like 3A)
- DAPK1 (death associated protein kinase 1)
- DEGS1 (delta 4-desaturase, sphingolipid 1)
- IFNGR1 (interferon gamma receptor 1)
- AMIGO2 (adhesion molecule with Ig like domain 2)
- S100A9 (S100 calcium binding protein A9)
- FCGBP (Fc gamma binding protein)
- C1QA (complement C1q A chain)
- BASP1 (brain abundant membrane attached signal protein 1)
- FCER1G (Fc epsilon receptor Ig)
- MFAP5 (microfibril associated protein 5)
- F13A1 (coagulation factor XIII A chain)
- IGFBP3 (insulin like growth factor binding protein 3)
- ITM2A (integral membrane protein 2A)
- CTSS (cathepsin S)
- ME1 (malic enzyme 1)
- DSE (dermatan sulfate epimerase)
- CSTA (cystatin A)
- ELL2 (elongation factor for RNA polymerase II 2)
- CD14 (CD14 molecule)
- HLA-DQA1 (major histocompatibility complex, class II, DQ alpha 1)
- ENPP2 (ectonucleotide pyrophosphatase/phosphodiesterase 2)
- HBD (hemoglobin subunit delta)
- NFE2L1 (NFE2 like bZIP transcription factor 1)
- CD55 (CD55 molecule (Cromer blood group))
- TARS1 (threonyl-tRNA synthetase 1)
- SELENOP (selenoprotein P)
- SELENBP1 (selenium binding protein 1)
- PYCARD (PYD and CARD domain containing)
- CYBB (cytochrome b-245 beta chain)
- NDN (necdin, MAGE family member)
- TSC22D3 (TSC22 domain family member 3)
- HSPB8 (heat shock protein family B (small) member 8)
- LY96 (lymphocyte antigen 96)
- CD48 (CD48 molecule)
- TMEM176B (transmembrane protein 176B)
- MNAT1 (MNAT1 component of CDK activating kinase)

Down-regulated or lower (49):
KRT19, DDX39A, ASRGL1, ASPM, ASF1B, GINS1, YKT6, KIF20A, TOP2A, MYBL2, PRC1, IGF2BP3, GPM6B, PCDH9, VAV3, CSRP2, AKAP12, TACC3, MCM7, H4C3, NFIB, ELOVL2, UBE2C, TPX2, DBF4,
PTTG1, CXCL8, MCM10, MKI67, PLK1, CDC25B, TIMELESS, CDC45, CCL20, CHEK2, MELK, ADD3, ATAD2, SNAP25, BACE2, H2BC8, EPCAM, CEP55, FEN1, SPP1, FANCI, CCNA2, GTSE1, SHCBP1

Gene list: LJP006 LNCAP 24H-HG-6-64-01-0.37
